# Cell-essential genes in SW620

Organism: Homo sapiens
Source: BioGRID ORCS
Library: Avana (CRISPRn, knockout, Cas9)
Format: Pool, negative selection
Genes scored: 17670
Analysis: CERES
Hit criterion: Score.2 (FDR) < 0.05
Study: Meyers RM (2017), PMID 29083409

To identify gene hits at an FDR < 0.05, ORCS estimated FDRs for the CERES Avana dataset using customized gold-standard positive and negative sets of genes. The custom positive set included genes essential in at least 90% of cell lines in both the CERES Avana dataset (PMID:29083409) and the 10 lines included in Bertomeu et al. (PMID:29038160). The custom negative set included genes essential in zero cell lines from one of the two datasets and in <=10% of the other dataset.

Hits (1918):
POLR2L, RAN, PSMB3, SNRPD1, GINS2, AIRIM, SARS1, TBC1D3C, PSMA6, SNRNP200, EEF2, TXNL4A, CDC123, CCT3, EIF2S1, PSMA3, PSMD14, PSMB5, WDR82, POLR1C, SMU1, TRMT112, POLR3A, RPL12, KIF11,
PHF5A, POLR3B, NEDD1, MASTL, YARS1, RPL37, RUVBL1, SNRPF, CDCA8, CDC45, CHAF1B, BUB3, PPWD1, MARS2, SF3B4, ETF1, SF3A2, SS18L2, DBR1, ESPL1, POLR2E, PSMD7, KPNB1, SF3A1, FARSB,
ATP1A1, PSMB4, NARS1, PDRG1, DTYMK, NOL10, MAK16, POLR3H, RNGTT, SNRNP25, CDK7, OSGEP, LYRM4, DYNLRB1, ANKLE2, VCP, LSM2, VPS25, LRR1, POLR2I, HAUS1, UTP15, TOP2A, PSMA1, PAFAH1B1,
RPL11, MTBP, RPS20, ATP6V1B2, SRSF2, RPL23, MED30, GEMIN5, LUC7L3, CDC27, CPSF1, PELP1, MMS22L, GUK1, YRDC, RFC2, POLR3K, DPAGT1, SNRPD2, POP5, DDB1, INTS11, RPP21, RPL4, RPS11,
MYC, DONSON, DHX37, TBC1D3H, DTL, ATP6V1F, CIAO1, POLR1A, DDX49, THAP1, WDR43, SAE1, RPS9, TRNT1, UTP4, PLK1, MRPL21, CDK1, HNRNPK, PMPCA, PSMA2, CDC20, RPS29, RACK1, LONP1,
CIAO3, RBM22, PRELID1, COPB1, PRPF19, WDR18, BUD31, POLD3, CDC23, MED8, DNAJC17, RSL24D1, PRPF31, PFDN2, PUF60, SNRPE, RRM1, TXN, CYC1, DDX56, NEDD8, TIMM10, COPS6, NCBP2, ATP6V0C,
SPC24, SNRPB, SNRPA1, IMP4, MCM5, GTPBP4, SBDS, CDC5L, PSMB6, EIF3A, SDE2, INTS9, SUPT6H, RRM2, TAF1C, BRF2, CDC7, POLR2J, MARS1, GTF2B, FAU, XAB2, NDUFS5, SNAPC1, CHMP6,
ATP2A2, ZPR1, ORC6, YARS2, ECT2, POLR2B, NUDT21, CLNS1A, LARS2, DUT, HSPA9, TARS1, QARS1, NCAPG, POLE, RCC1, TRIAP1, MIS18A, RPL27, NIP7, SRSF7, ZMAT2, CDT1, COA7, TAMM41,
ARL2, EXOSC8, CAPZB, SPOUT1, INTS3, COPS5, UBTF, RPL19, EARS2, EIF3B, COPB2, NAA50, CHEK1, MAD2L2, ISCU, POLR2A, TUBGCP2, TINF2, SF3B5, TONSL, SNU13, TOMM22, POLE2, RUVBL2, RPS13,
TTC27, RPL14, EIF2B3, RPS6, TUBB, URB1, RNPC3, XRCC6, SBNO1, RPL8, SF1, HAUS5, ANAPC11, TRAPPC3, SLU7, DDX55, PRPF38A, PWP2, PSMA5, SNAPC5, RPA1, MTPAP, RPL3, CNOT3, MRPL33,
IK, RPL10A, DCTN5, AARS1, DHX15, MCM2, HYOU1, NOP58, TAF6, DHDDS, PCNA, RFC3, PRC1, GGPS1, SRBD1, ELL, UBL5, RPLP2, MRPS23, GPN1, CDC16, SRSF3, NSF, THOC7, SUPV3L1,
CCT4, RRP12, TIMELESS, PPP1R12A, COPA, DHX8, RPS16, WDR55, DYNC1I2, PRPF8, RPA3, SF3B3, ACTL6A, BUD23, MED11, SMC2, NAA15, YJU2, PSMA7, NDC80, PSMD3, DDX54, POLD1, WDR77, RPL24,
NACA, RPL9, ATP6V1A, CHMP2A, SEC61A1, GSPT1, DDX41, KARS1, GMPS, MRPS21, PSMD6, CPSF4, CHCHD4, IMP3, RBM25, MCM7, SAP30BP, MDN1, EIF4A1, MRPL43, PLK4, WARS1, ALG11, NMD3, TRRAP,
SFPQ, USP5, SUPT5H, TSR1, FBL, PET117, MRPL10, ISY1, SEC13, XPO1, U2AF1, PMPCB, GINS1, SNW1, RABGGTB, RPL32, NRDE2, RPL18, COPG1, GPN2, IARS1, ATP6V1G1, MTREX, EIF3CL, MRTO4,
NOC3L, ATP6V0B, ADSL, TNPO3, CLTC, WDR5, IARS2, ANAPC2, NIFK, GTF2A2, POLR2C, SNRPC, EXOSC4, TPX2, PSMG4, TOP3A, PDCD11, PPP1R8, AFG2B, PRMT5, BUB1B, PSMB2, RPLP0, EIF5, MNAT1,
MCM4, NOB1, SPC25, PSMA4, ZBTB11, ATP5ME, KRR1, CCNA2, SOD1, MRPS6, NOL9, SSU72, CRCP, MRPS11, LTO1, MTOR, INTS6, PAM16, NMT1, EFTUD2, MRPL15, PMF1, GARS1, CDIPT, NDUFA8,
AFG2A, GEMIN6, EIF3G, RRS1, NUP93, PRPF38B, MRPL53, ELOB, RPL17, SOD2, FNTB, ARIH1, RPN1, EIF3I, SYMPK, MRPL39, RPS28, ZMAT5, RBM8A, ILF3, FOXD4, CARS1, U2AF2, CENPW, DHX33,
SF3B1, SRP14, LSM8, COPS4, WNK1, METTL14, PRIM1, TRAPPC8, BIRC5, MRPS14, PRPF6, GPN3, TOMM20, KIF23, TUT1, RSL1D1, RABGGTA, NUP85, RNMT, AURKB, MRPL14, NCBP1, EPRS1, PPA1, ZNHIT2,
PABPN1, POLR2D, SNRPG, PRMT1, SF3A3, PGS1, TARS2, ACO2, COPS3, WEE1, NUS1, NOL6, LSM7, EIF1AD, SNAPC2, WDR12, LETM1, MRPL18, RMP64, CCT2, CNIH4, RBBP5, PKMYT1, NUP133, HARS1,
ERH, SCAP, DAD1, VARS1, RPL7A, BYSL, GRPEL1, PDCD2, SNRNP35, RAD21, POLR1E, GTF2E1, PPP2CA, CTDP1, RPL7, UTP20, ALG2, SYS1, JAZF1, EIF3E, MRPL57, PAK1IP1, MRPL41, RPS8, ISCA2,
GLRX5, CWC22, SON, RAE1, DYNC1H1, NOP10, VARS2, EIF4A3, KIN, CSNK2B, NDUFS1, TRAPPC4, PAXBP1, ELP6, ANAPC4, RIOK1, WBP11, NRBP1, UQCRC2, CHCHD1, EXOSC2, METTL16, CLP1, XRN2, NDUFB6,
EIF2B2, RBM19, EIF4E, TUBG1, POLR2K, MRPL32, POLR3F, PSMC5, AARS2, USP36, UBA2, NFS1, GNL2, NDUFS8, WDR75, TRAIP, CDK9, HEATR1, UBE2N, MRPS24, ILF2, GTF3A, RPL5, UBE2M, HDAC3,
NDUFB10, FARS2, CPSF2, INTS1, BMS1, PRORP, RPP40, NDOR1, ECD, PRELID3B, COQ4, RACGAP1, ELP5, NOP16, NDUFB9, TBCB, KRI1, MCM6, HSPA5, NOP14, RPAIN, HSPE1, CHERP, COX6C, DARS1,
PPP6C, SNRNP27, PSMD4, HNRNPC, HARS2, COA6, MTG1, NDUFB3, CYCS, METTL1, SART3, PCF11, NUF2, SNAPC3, MRPS12, WDR74, NLE1, CACTIN, MRPS16, NUP43, RPAP1, NVL, MED22, DDX10, NDUFC2,
RPS19, PHB1, RPS15A, PFN1, YKT6, MRPL27, WDHD1, COPE, RPLP1, RPL18A, CFAP298, CCDC174, NOC4L, CSTF1, LRPPRC, ELP1, SNRNP70, TOMM40, NRF1, POLR1H, RFT1, MRPL4, DHPS, MIS18BP1, URM1,
COX7C, KANSL3, CMTR1, RBM28, MRPL28, SPRTN, PTCD3, NFYC, CHAF1A, RPS24, CENPN, PPP1R10, NDUFS2, SYF2, PNPT1, URI1, H2BC11, H3C15, MRPL12, SHQ1, MRPL55, BRIX1, ATP5F1E, GAPDH, PTPA,
TRAPPC5, MAT2A, SAP18, TMED7, PRPF3, SMARCB1, NAPA, GINS4, INTS5, MRPL49, HNRNPM, GBF1, GTF2H4, SRP54, CHD4, NSMCE1, DDX24, CENPK, CSE1L, METTL17, DARS2, ZNF830, PFDN6, NDUFA11, NDUFB7,
VPS28, SLC25A3, LSM3, CRNKL1, TUBGCP4, PCBP1, SSRP1, RTTN, MRPL46, TRIT1, EBNA1BP2, ROMO1, TICRR, DDX47, CKAP5, RTCB, PELO, EXOSC10, PDAP1, NOP56, MVK, MRM2, MRPS25, DMAP1, MRPS22,
SEH1L, AURKA, ANKRD20A2P, CDAN1, SENP6, COX5B, PTPN23, NAT10, EIF3D, POLR2F, RPS25, FIS1, TAF5, POTEG, SASS6, NSUN4, MRPL13, FCF1, QRSL1, NDUFB4, DCTN6, TCP1, RFC5, NDUFA2, POLA2,
RPS27A, RPL31, ZNF207, TBCC, MRPL16, NDUFAF3, INCENP, TANGO6, ERCC2, UBR4, MOCS3, GINS3, NELFB, HSPD1, NOP2, MMS19, MCM3, NDUFC1, CTPS1, AK6, PPP4C, GTF3C6, EXOSC5, TOE1, ABCF1,
GEMIN7, VMA22, IPO13, TRAPPC1, MRPS5, CINP, NDUFA6, RPS3, ELAC2, CTNNB1, MED6, CIAO2B, ST20-MTHFS, CDC6, GPS1, CTCF, CPSF3, UFD1, PSMC1, ALG14, CDC37, ATP5F1B, UQCRFS1, ELP3, TLN1,
WDR3, CDC40, MRPL45, GFM1, HYPK, SARS2, PCBP2, RPL37A, RPTOR, UQCRH, MAD2L1, TBL3, TMA16, PIK3C3, ALDH18A1, BOP1, PSMC3, SNIP1, SMC3, RARS2, NUTF2, MRPS18B, TRAPPC11, TUBGCP5, RPS17,
PABPC1, RAD51D, HINFP, NHP2, SDHC, KDM8, RPL13, RPA2, RCL1, PWP1, POLG, RPL35, AHCTF1, GNB1L, POLR1F, DPH3, INTS7, PSMC6, MRPL23, SURF6, SMG1, CEP131, PSMD2, RPL27A, MYBBP1A,
RPS12, ZNF574, TWNK, KRABD5, AQP7, RPE, TIMM13, LSG1, ABCE1, NME6, SACM1L, RANGAP1, TTC4, PRKRA, NDUFB5, SMG5, DDX42, MFAP1, NCAPH2, THOC1, NDUFAB1, CCDC51, UFM1, HNRNPU, COPS8,
INTS4, BORA, CTNNBL1, UTP3, NCAPD3, EXOSC6, VPS13D, THOC5, IMPDH2, USPL1, NDUFB8, FDXR, RPS14, MRPL34, ZNHIT3, PAF1, SDHB, MIPEP, SRP72, SGO1, PPAN, IPO11, CIAPIN1, NDUFA10, MRPS35,
MRPL20, FEN1, ATP5F1C, RBM39, CEBPZ, COQ7, RPS18, BCLAF1, MRPS10, UBA3, RTF2, OIP5, NAE1, MED4, POLR2H, HNRNPL, PPP1R15B, ACTR8, RAB6A, SLC7A6OS, DDOST, SLC25A26, HAUS6, SF3B2, STARD7,
CCNK, FMC1-LUC7L2, AGAP6, BANP, TRPM7, TTC1, POLR1B, ANAPC5, PSMD13, TSPYL5, SPATA31A6, OR4F4, PHAX, MCM3AP, POP1, MYBL2, CMPK1, TGS1, PPA2, SNF8, PPARGC1B, KRAS, RPL23A, LARS1, IBA57,
SRRM1, UPF1, COPZ1, MTG2, PI4KA, MRPL9, PPP1R2, VIRMA, H2BC13, NPIPA1, GTPBP10, THG1L, ZC3H8, PGD, PPP1R11, BRF1, DDX23, ESS2, TCF7L2, UBE2I, TPT1, NUP214, TAF7, DDX11, AQR,
TELO2, MFN2, MRPL17, AHCY, MTERF4, SMC4, AAMP, SURF1, NUP205, PHB2, NCAPG2, NPLOC4, FAM25G, EP400, BCS1L, POLR3C, RPS5, MRPS31, TERF1, SETD1A, MRPS34, EIF2B4, GRWD1, PNKP, HIRA,
PRPF4, TARDBP, POLR2G, CCT5, SCFD1, NSMCE3, CDCA5, NDUFAF6, UQCRC1, NDUFAF7, RAD51, NUBPL, RPL38, KAT8, METTL3, CCNH, DDX51, VMA12, TERF2, MRPL38, SNAPC4, PTPMT1, XRCC3, DNAAF10, XPO5,
SLC35B1, EIF3F, ZNF407, NUDC, ATP5F1A, EIF4B, TTI1, PSMD1, SMG6, YBX1, RBBP8, POT1, TAF8, ALDOA, AFG3L2, RPP14, TIMM44, NXF1, RPL26, ELP2, FECH, XRN1, CEP43, PSMG3, GTF3C1,
LIAS, EFL1, DCTN2, KTI12, GEMIN4, TAF2, DCTN3, RRN3, CRLS1, ALG1, DNAJC11, RBMXL1, RAD9A, SCD, SF3B6, MRPL2, HSCB, DDX20, SUPT16H, OSTC, MRPL35, ZNG1B, PCID2, POLD2, MBTPS1,
ZNF559, COX17, SNRPD3, BUB1, DHODH, GRSF1, ATPAF2, CTU2, SDHD, POLR3E, ATP5MF, EWSR1, GOSR2, RARS1, NAPG, EIF3M, RPL15, HMGCS1, NDUFAF8, CCNB1, MRPL37, SRSF1, PPIL4, MRPS18C, ARCN1,
TPR, TSEN54, NUDT4, TFB2M, FOXRED1, ANAPC1, CDC73, RTRAF, PYROXD1, RBBP6, VHL, ATL2, DENR, OLFML3, EEF1A1, NDUFAF1, NSA2, CHTF8, DLD, GTF2A1, MCMBP, U2SURP, NUP62, NOLC1, PTCD1,
MED26, RPS3A, GNL3, NFYB, MRPL36, TTF2, DHX16, THOC3, FAM86B1, IDH3A, BCAR1, EEF1B2, CFAP20, ADAT2, SETDB1, COASY, DNAJC9, IFITM3, GMPPB, GTF3C2, PLA2G10, PREB, BCL2L1, UPF2, UQCR10,
TMEM258, ATP1B3, AP2M1, UQCC1, EIF3H, TTK, RPL34, BRD4, NUP88, RPL6, MRPL24, ZNF492, UTP18, COX11, DNAJA3, MEPCE, RRP7A, EEF2KMT, BANF1, ATP5PB, MRPL54, RGPD6, NUBP2, SMNDC1, CENPA,
HAUS4, MRPS27, RBBP4, TIMM23, DAP3, LRRC37A3, UQCRB, MED18, HAUS3, METAP2, CAD, NOP9, CPSF6, RPS2, URB2, TICAM2, CHMP3, RBM17, SFSWAP, RCC1L, PYM1, CPOX, ACIN1, AP2S1, WARS2,
EIF2B1, ATP6V1C1, TTI2, TIMM29, COX19, MRPL40, WDR24, NUP153, UTP11, RPF2, MRPS18A, UBE2L3, PSMC2, NUP160, RPL36, SUGP1, TFIP11, STX5, IPO7, ZC3H18, SRFBP1, USP37, MRPS7, CARS2, MRM3,
RPF1, GFER, RPAP2, OR1E2, CHMP5, TEN1, EIF4G2, RBFA, RNF20, HMGN2, PSMC4, FH, CENPE, HEMK2, GALP, TUBGCP3, NPAT, COXFA4, DNLZ, GLE1, ANAPC13, DBF4, RMI1, SRSF11, MPHOSPH10,
GATC, TKT, FASTKD5, PLRG1, COX15, PMVK, TBCD, ZFP90, MVD, COX5A, SMN2, TFAM, CFL1, ACTR1A, RPS15, UMPS, PPP1R7, LINC03124, TCOF1, CENATAC, CACNB3, NAA25, SART1, ORC5, NOL12,
EIF6, PARS2, RNF14, RIOK2, IPO9, RBM14, RNF168, VMP1, TSEN2, TAF1B, TEX10, MRPS9, EIF4G1, KCMF1, EXOSC7, PSMD11, MYO1H, ITGB7, PRPF40A, SNRNP40, ZFP69B, TSG101, MRPS28, NOTCH2NLA, PPIL1,
RBAK-RBAKDN, ORC1, LSM11, EIF2B5, TRA2B, DOLK, PPRC1, MRPS26, C9orf78, MED7, HLA-C, ACAD9, NAA20, POLG2, UROD, FNBP4, COX6B1, NDUFB2, CBX1, GTF3C5, YJU2B, NCAPD2, CRIPTO, CCT8, ACTR10,
TIMM9, UQCC2, COX4I1, PES1, ATR, RPL17-C18orf32, COX10, TFB1M, NDUFAF4, SPDL1, ZNG1C, PSMD12, HJURP, NUBP1, EEF1G, ISG20L2, RPL28, RPP30, SNUPN, LSM4, EXOSC3, UBA5, MED17, ARGLU1, TP53RK,
NOL7, ATP5MG, POLRMT, NUCB1, HOXD13, MAGOH, FIP1L1, ERAL1, KRTAP5-7, KRTAP4-2, SPCS3, DDX27, GOLGA6L1, WBP1L, ESF1, MRPL50, CSTF3, TAF10, UTP23, ACTR6, SDHAF2, ETFB, AATF, BRCA2, PPIE,
COA5, LSM6, DHX36, RPS23, ARMC7, NF2, VPS41, RPRD1B, TBCE, 729574, YY1, HYDIN, PPAT, TRMT5, FBXO5, TOP1, ALG1L1P, NDUFV2, TXNRD1, RBM42, CLSPN, VPS51, DPY19L2, TMED8, SEM1,
MRPS2, XRCC5, PNN, GAR1, YAE1, LIPT1, HNRNPH1, CCAR1, DIS3, CHORDC1, GTF2F2, TIPIN, TOPBP1, NDUFS7, WDR7, SPCS2, NOL8, PSMB1, OGDH, TBCA, TEDC1, GOLGA8K, POLR3D, MYCBP, SLC1A5,
VPS18, COQ2, SLC4A7, ATP6V1E1, RPIA, SRP19, STIL, GTF3C4, SEC61G, UBAP1, LTV1, RPN2, SIN3A, SSBP3, GGTLC2, UBE2C, MTRF1L, NUMA1, FARSA, FNTA, TNS3, REV3L, PSME1, ACTR2, DNAJC8,
CUL1, KAT5, WDR46, RRP15, CLEC18B, SRP68, SYT1, CCDC59, RRP1, CMIP, STN1, EMC7, EPN3, TMSB10, DNM1L, LCE1C, PPIL2, LENG8, GTF2H2C, TFDP1, GTF2H1, COPS2, AGAP5, CAP1, GJA3,
MEX3A, NOP53, COQ5, GTPBP8, CFD, DHFR, ATF4, FXN, AKIRIN2, PPY, TIMMDC1, DDX28, EIF1, STRAP, CDK11A, CCDC86, PPP2R3C, ZNHIT6, ZBTB17, CCND1, DDX1, NCAPH, NPHS1, SSBP1, C16orf86,
LSM10, PSMB7, RTF1, MTRNR2L8, POU5F1B, SMC6, CA7, HCRTR1, DICER1, SGPP1, EMC3, EXOC3, HAMP, VEZT, SKP1, PDSS2, GPATCH1, USP8, NUP107, CADM4, SRP9, NUP98, OR1J1, H3C13, OTOP1,
DDX18, KRT10, CYP2A13, MTO1, SLC35G6, MST1, OR1D2, GCN1, PDE4DIP, RPS7, PTDSS1, POP4, COX18, MED20, SLC25A10, KRTAP10-9, SLC39A5, AASDHPPT, YEATS4, H2BC14, NDUFS3, DOHH, KCNJ4, TMX2, POGZ,
METAP1, KLC2, AURKAIP1, RAD51C, STX18, INTS8, MED28, CHMP1A, PALM2AKAP2, PSD4, ATRIP, SLC20A1, PAICS, PTBP1, C19orf53, ZNF442, NBEAL1, ADAT3, ATP5F1D, LSP1, POP7, ZDHHC17, SEC16A, NDUFAF5, STRN,
UQCRQ, ACTR1B, SDHA, SKIC8, SRCAP, CUL2, NBPF3, HMGA1, KIF18A, H2BC6, ARFRP1, RAB10, ZNF468, MRE11, TPI1, CNN2, UBA52, ZNF816-ZNF321P, ANAPC15, CFDP1, TSFM, RBX1, PDCD6, RPUSD3, HSPE1-MOB4,
MRPL48, OR7D4, GOLGA6A, RNPS1, DPPA5, COX14, TUBGCP6, DHFR2, RPL7L1, TAF1A, INS, ACD, EDC4, KCNA10, CCT6A, RPUSD4, RPP38, MRPL47, YBEY, TSEN34, ORC3, TBC1D3B, RPSA, SLC39A7, MRPL1,
PGAM1, MINDY2, H2BC4, NAA35, H2AZ1, OR2T3, ZNF317, KLHL11, SLC16A5, NOPCHAP1, RRAD, TMED2, SMPD3, SUPT4H1, SERINC4, CDC42, CDK2, WDR4, EIF5A, SDC1, CLASRP, NOS1AP, RNF8, EGLN2, ICE2,
HAUS8, TNNT2, DDX19B, INTS2, RBM48, TRMT61A, XRCC2, SPATA31G1, UNC45A, WDR70, CEP68, RNF40, CENPT, CXCL14, GTF2E2, MRPL3, MRPL30, HSD11B2, MRPL19, ZBTB35, TCERG1, NOM1, HS6ST1, WDR33, COA3,
TRMT10C, CHLSN, CNOT1, SDAD1, MED9, ORC4, GTF2H3, IYD, UBQLN4, MALSU1, TRUB2, EIF2S2, CDC42SE1, CXXC1, RTN4IP1, SLC35A1, MOG, ABT1, ATP5PF, SET, HMGCR, PHF12, NUMBL, TSC22D2, TUBB8,
VPS37C, NDUFA9, H2AC13, SMUG1, FAM32A, NOC2L, PRKRIP1, LIG3, SLC4A5, ZCRB1, ERCC3, H2AC12, ICE1, MKRN1, PEX1, SMAGP, OGFR, PSMD8, PPIA, DSN1, FLII, RPS27, TOR2A, ATMIN, ZNF763,
TRPV3, ALYREF, C1QBP, OR7A17, CALCOCO1, ZSCAN20, AMD1, SYT15, NXT1, TSLIG3B, DDX46, ARSI, E4F1, H2AC20, CWC25, SARNP, TIMCC, JHY, RABIF, CEP192, SCO1, NHLRC2, ENKD1, BCL9L, RGS3,
ARGFX, OR10C1, MCAT, PRAMEF17, GSDMA, CPNE7, TMT1A, ZNF254, UTP25, CS, STRIP1, SRPRB, MRPL51, LRRC37B, RPL41, CRKL, WSCD2, BHMT2, KATNB1, PISD, UXS1, AHCYL1, PPM1E, SRRT, PCED1B,
OXSM, POLR1G, DCTN1, SRSF6, NSL1, CTR9, TSPYL1, CUL7, PC, FASTKD4, CHGA, ZNF253, DDX39B, DAZAP2, ACTG1, PRSS50, DHX9, NUDCD3, FBLIM1, DDX19A, UFL1, FDX1, RFC4, SAP130, ZNF676,
TBP, LYZL4, PSME2, YEATS2, DDX6, TPP2, DIMT1, RNF4, DDX59, ZNF335, NSMCE2, RFFL, SLC25A51, THAP11, COG3, INTS14, RGP1, PFDN1, CDH5, USF2, SSB, CWC27, KRT79, NDUFA5, MYADM,
NPIPB6, PPP1CB, CKLF-CMTM1, MTRFR, ECT2L, TLE3, SOX9, KLF7, NUP155, SRF, LSM5, PITRM1, ATIC, STIMATE-MUSTN1, TEFM, COQ3, CTRB2, TUBA3D, GPR17, BET1, HOXC10, BTBD9, CENPS, ANAPC10, NELFE,
PNISR, COG4, IFT70A, PRAMEF5, PLEKHG3, MRPS15, ECSIT, CLUH, CDCA3, PSMB10, MRGBP, ZNF236, CDC26, KANSL2, IRX3, SLC9B1, ATP6V0D1, USP39, ZBTB39, OR4F21, CHST4, UPF3A, TXN2, LAMTOR2, MTERF3,
EXOSC9, UBE2D3, OVOL2, UBXN4, CNOT9, COG8, ARID3A, NELFA, UBR5, RSRC2, RANBP2, CHST6, RAD17, MED29, EXOC7, BCL9, CHST5, FRG2, TADA3, FGF10, VPS72, MRPL44, ZNF622, SUGT1, CNOT2,
SLC12A4, TAMALIN, RAF1, SMC5, PARN, IFNLR1, RNF103, STXBP1, SMARCE1, GET3, STAMBP, MTFMT, SPDYE1, HSF4, STAT5A, SKA3, KRT18, SLC35G3, AAAS, CENPH, NUFIP1, TUFM, TPM2, CUL3, IFITM2,
SPTLC1, CEP152, CBLN1, ZNF24, TMEM208, CYFIP1, GOLGA8N, IRS2, TPRKB, GATB, FTSJ3, ZCCHC9, NOL11, ARID3B, CRACD, NRDC, EXOC3L1, OR5K2

Cells: SW620 (Colonic Adenocarcinoma Cell Line)
Setup: Timecourse, 21 Days
Phenotype: cell proliferation
